Gene list: BRD-K36772364_8-{[2-oxo-2-(1-pyrrolidinyl)ethyl]thio}quinoline_PC3_6.0_h_10.0_um
Species: Homo sapiens
Database: Harmonizome dataset LINCS L1000 CMAP Signatures of Differentially Expressed Genes for Small Molecules
Set type: small molecule perturbation
Association: gene-small molecule associations by differential expression of gene following small molecule perturbation
Measurement: gene expression by L1000 assay

Increased expression (27):
1060P11.3, ACKR3, AKR1C2, AKR1C3, CADM1, COL9A3, DDX3Y, EIF1AY, FHL2, GCLC, GCLM, GPM6B, HMOX1, HSPA1A, MAOB, ME1, NRCAM, PEG3, PFKFB3, RPS4Y1, SCRG1, SELE, SQSTM1, TF, TXNRD1,
UGDH, VCAM1

Decreased expression (12):
RFTN1, RGS2, TSPAN8, GREM1, CDC25B, LUM, PRSS3, TARP, HOXA10, TCIM, BASP1, CXCL10
